Organism: Homo sapiens
Source: Enrichr library RNAseq Automatic GEO Signatures Human
Set type: genes differentially expressed between conditions of a GEO RNA-seq study

Up-regulated or higher (250):
SEPTIN11 SCHIP1 CHRNB2 NEFM ATP6V1G2 SULF2 ATAT1 GNG2 PHLDA1 SERINC1 GSK3B AHNAK SCARB2 DNER EFNA5 TUBA1A DTX4 TP53INP1 GABBR1 NAPB BMP7 PARM1 ZFAND3 LGI2 INA
CDK6 NGFR CNTNAP2 PCDHGB6 PRSS23 SERPINI1 STMN2 LMO3 TERF2IP DPYSL5 MANEAL S1PR3 ARHGAP21 MYO5A NCAN EDIL3 ZKSCAN1 EFNB2 CDC42EP3 BTG2 CPE PTPRD SVIP RIMS3 PCDHGB4
COL11A1 KIF1B NSG1 E2F7 KLC1 SESN3 IGDCC3 CRIM1 CLASP2 SERPINE1 DUSP4 ENO2 EFNB1 NNAT CNR1 ATP1A3 HSPA12A TGFBR1 PNMA2 TNFRSF10B NRIP1 APC HMGCS1 TSPYL4 KIF5A
CDH2 SPAG9 KLF7 MACROH2A2 NRXN1 PEG10 CBLB PALLD DYNLL2 FN1 VIM CHD9 MAP1LC3B CRMP1 LSAMP MDM2 SESTD1 DCLK1 CADM3 INKA2 RHOB ACTA2 ATP1B1 TMEM121B SYT1
KIDINS220 CDH6 ELAVL2 REEP1 CDH11 BACE1 XKR7 ATP6V0A1 EPB41L3 MAP1B WLS TAGLN3 SNCG VAMP2 NMNAT2 COTL1 KALRN NDRG4 PELI2 CXCR4 THSD7A NRP1 KIF5C ID4 LCOR
CAPN2 SORBS2 FXYD6 RTN1 PJA2 PIK3R3 MYCBP2 SIPA1L2 CD47 PARP6 NRCAM COL5A2 NES RPRM BAALC KIFAP3 ROBO1 IGFBP5 PAPPA ADGRL3 ID2 FLRT2 GNG3 ALCAM ENC1
FBN2 IGFBPL1 FRMD4A ANK2 LYPD1 IDS CACNA2D1 CADPS RGS4 SYP CTNND2 CLCN4 EFR3B SEPTIN6 TMEM169 GFRA1 WDR47 ELAVL4 SYT4 ROBO2 RBFOX2 NRP2 RAB6B NCALD CNTN1
PPP1R17 THSD7B ZNF664 GAP43 XPR1 HEG1 NRG1 MAPRE2 COL12A1 ANXA1 WDFY3 RAB3C PRTG DENND5B NAV1 CYFIP2 SAT1 RGMB BPNT2 BACH2 MLLT11 TRIM2 MAGED1 ANXA2 CDKN1A
KLF12 CDO1 PSD3 TTC3 STXBP1 DCX RUFY3 GDI1 APBB1 CTNNA2 LRRC55 CADM1 CEP170 NCAM1 PCBP4 LIMCH1 MAP4K4 SEMA3C MAP2 GPC2 CHGB SYT11 PIK3R1 DNAJC6 CLSTN2
NEFL AMOT PTN C14orf132 LHFPL6 PKIA HP1BP3 BASP1 PHC2 AFAP1 FYN PLK2 TMOD2 ATP9A CHRNA3 TMX4 CCDC50 TNC F2R SPP1 APLP1 ATP8A1 ONECUT2 TCAF1 NBEA

Down-regulated or lower (250):
IMPA2, CHEK2, TMEM63A, TEAD4, RARG, ST6GALNAC6, APRT, NPM3, MFAP2, ZFP42, HNRNPF, TALDO1, RPS9, AC012314.4, DPPA4, UGT8, SNRPB, EPHX3, NQO2, PIM2, ARMC6, SNRPN, TTLL12, CERS4, EIF5A,
SLC25A39, CDC20, PIF1, CD9, NTHL1, EPHA1, APEH, IGFBP4, DUT, AP1M2, ADCY2, PRELID1, SLC39A14, ST14, RPLP1, COL14A1, PHB1, TKT, RBM47, POU5F1, CLDN6, VRTN, TMEM165, HPDL, PGM1,
FZD7, GEMIN4, ESRP1, RCC2, POLR3G, LAD1, CARD11, GNPDA1, FKBP11, SDHD, CBR1, PCDH1, FKBP4, STOML2, GLB1L3, MID1IP1, SORD, ZNF525, PALD1, HMGA1, AC010970.2, CBS, VSNL1, MFGE8, SLC39A10,
GSDMD, RPL27A, TERF1, ASMTL, STRA13, TPST2, LDHA, SORL1, FZD5, GRTP1, KRT19, BAK1, SLC39A8, ERBB3, FLAD1, PRMT1, MOV10, AHCY, ACY1, MRPL11, ARHGEF19, SFRP1, QSOX1, PGAM1, RPS6KA1,
PIMREG, ALDH1B1, MCM6, TMEM125, TMBIM1, FOXA3, AIF1L, HLA-C, CLDN10, FASTKD4, CDCA4, RPS10, ITPRIPL1, IDO1, NME2, SCLY, CCNC, TYRO3, USP44, RPLP0, SELENOW, LEFTY1, RPL3, CDCA7, KCTD14,
FOXO4, ITM2C, MRPS26, THY1, SLC16A1, KCNK5, MTHFD1, MGST1, IRF3, CDCA7L, DNASE2, WDFY1, RPL13A, MCM7, TUFM, HTR7, ITGB5, PAWR, TUBA4A, UROD, DMKN, C1QBP, METTL13, NANOG, TUBA1C,
IFRD2, PRSS8, LARGE2, DCUN1D5, MAP7, MT1X, SLC38A5, SMARCD2, PHB2, HAPLN3, GPR176, CYB5A, PLPP2, NANOGP8, TNFRSF8, RCC1, AC012314.2, RPL8, CDH3, AK4, BIRC5, KLHDC3, GLDC, DCTPP1, GET3,
SERPINH1, CRIPTO, ERVMER34-1, MSH2, EPCAM, KCNS3, MAD2L2, HLA-A, RFLNB, DPH2, FBL, ITPR2, CAPG, RASL12, PRKAR1B, LRBA, IFITM1, SLC39A1, CLDN7, PIPOX, THAP11, ADSL, PFAS, TOP1MT, PPIF,
SLC25A5, CTSC, RAC3, TTC39C, DNMT3B, IQGAP2, RUVBL2, FGFR4, ITM2A, SPINT2, DSG2, NFE2L3, TXNDC5, SMPDL3B, TRAP1, NDC1, SKIL, ATAD3B, MRPL34, SYNGR2, MCM2, RPS5, ATP1A2, RAB34, PHC1,
RASL11B, HSPD1, PYCR1, AC012314.1, MCM5, AC012314.6, TDRP, STAT6, CA14, LCK, RARRES2, NODAL, SLC7A3, AC012314.5, PIH1D1, PYCR2, ISOC2, GFPT2, IMPDH2, IGSF8, OSBPL10, MAL2, AGTRAP, AC012314.3, MARVELD3

Set: Master Cofactors Specification Dualfactor Rnaseq GSE159332 2
Study: GSE159332
